# IGSF9

Organism: Homo sapiens
Source: CM4AI KOLF21J CRISPRi Gene Perturbation Atlas, Harmonizome

Up-regulated genes (231):
AASS, ABCC11, ACCSL, ACKR2, ADH6, AGAP5, ALOXE3, AP4E1, APOD, ARRDC5, ARTN, AS3MT, ASIC4, ATOH7, ATP10B, B3GALT2, B3GNT4, B3GNT8, BAAT, BAIAP3, BCL2L15, BIRC5, C17orf78, C1orf116, C1QTNF9,
C22orf31, C4orf50, CABP4, CALCA, CD160, CD163, CD79A, CDX1, CDX2, CER1, CFAP126, CHD5, CHRM4, COL20A1, COX7A1, CRTAM, CRYBB2, CRYGB, CRYGN, CSAG3, CUBN, CXCR5, CYP4F12, DEPTOR, DNAH8,
DNAI7, DNMT3L, DSG1, DSG3, DUSP10, DUSP26, EBLN1, ELOA2, ENTHD1, EPHA10, ERAP2, ERVFRD-1, ETV3L, FAM209A, FAM227B, FAM228A, FAM25G, FAM90A1, FAM90A11, FAP, FIBIN, FOXA1, FOXF1, FPR1, FPR3,
FYB1, GAK, GALNT9, GDPD3, GJD2, GMCL2, GNG13, GPM6B, GPR34, GPR35, GPR61, GPR68, GTF2H3, GTSF1, H2BC17, HAO2, HCFC1R1, HES2, HES7, HPX, HSPA1L, HTRA4, IARS2, ICAM4, IL12A,
IL17B, IL36R, IMPG1, ITGA10, KCNK15, KCNN4, KCNS2, KISS1, KLK15, KRT17, LAIR1, LARP7, LHFPL7, LIPH, LRRC74A, LRRTM1, LVRN, MAPK8IP3, ME1, MMRN2, MN1, MRPL27, MRRF, MSX2, MTFR1,
MTMR11, MUC22, MUSK, MYO1A, NETO1, NFE2L2, NFIX, NREP, NTAN1, NUP205, NUTM2F, OR56A1, OSBPL2, OTUD6B, OXT, P2RX6, PADI1, PAM16, PANO1, PCDHGA11, PCDHGB3, PCDHGB4, PCDHGB5, PGLYRP1, PGM2,
PHOX2A, PKD1, PKD2L1, PLA2G4D, PLEKHF2, PLN, POTEI, POU3F2, PPBP, PRB1, PRB2, PRG4, PRR23A, PSCA, PTBP2, PTK6, PTPN5, PVALEF, R3HDML, RAB33B, RASA4, RBM24, RGS11, RHNO1, RHOQ,
RNASE6, RNF123, SCGB2B2, SCGN, SCRT1, SERPINB8, SFTA2, SGPP2, SIM2, SLC25A2, SLC28A1, SLC2A2, SLC32A1, SLC4A1, SLC5A1, SLC6A12, SLC6A17, SLITRK1, SLX4, SMG6, SPAG17, SPIN2B, SPP2, SPRYD4, SPSB4,
SYNE3, TBK1, TEX101, TEX52, TM4SF1, TMCO6, TMEM176A, TRARG1, TRIM7, TRPA1, TRPC7, TRPM8, TTC16, TTC24, TTR, UBE2U, UBR5, UCP3, UGT1A9, UTP14A, VSX2, VWDE, WT1, ZBTB43, ZDHHC20,
ZNF254, ZNF575, ZNF615, ZNF679, ZNF814, ZYG11A
